# A549_GSK-LSD1 2HCl_10nM_24h

Organism: Homo sapiens
Source: Harmonizome dataset Sci-Plex Drug Perturbation Signatures
Set type: drug perturbation
Association: gene-drug perturbation associations by differential expression of gene following drug perturbation
Measurement: gene expression by RNA-seq

GSK-LSD1 2HCl 10nM perturbation in A549 cell line at 24h timepoint (Sci-Plex)

Increased expression (500):
GAPDH, KRT8, KRT81, CLU, UBL4A, HSP90AA1, FTL, ALDH3A1, ACTN4, PKM, ENO1, AKR1C3, AKR1C2, KPNB1, GPX2, MKI67, SLC12A2, AKR1B10, LRP10, TM4SF1, AGR2, SCD, TMBIM6, GLG1, NRCAM,
KRT18, HSP90B1, BRCA1, CENPF, CA12, GLIS3, CPLX2, IQGAP1, S100A4, FTH1, TPI1, EEF2, CD151, POLR2L, IGFBP4, RPS19, TPX2, MTIF2, EIF4B, CYP24A1, UBTF, FLNB, CASK, ASPM, GNPDA1,
PDLIM5, KTN1, DSG2, TGOLN2, ALDH1A1, UPF2, DOCK10, UBB, DIAPH1, MTDH, RPL31, VPS13D, ERCC6L2, DDX56, SET, PCYOX1, SLC7A5, TPR, PDIA6, KIF5B, SLC7A11, EIF4G1, MUSK, ARHGAP35, CEACAM6,
ZBTB38, SETD2, S100A10, CENPE, SLC1A5, SPTBN1, MGST1, HNRNPC, NFIB, MAP1B, ANP32A, HNRNPU, BRD4, HOOK3, KRT7, DDX17, ALDH3A2, EHMT1, RNF43, TAX1BP1, CALM2, TMSB4X, TPM3, LOC112694756, RPL13A,
HSP90AB1, XRCC5, RRP36, GULP1, CLTC, TBC1D5, CAPNS1, PLEKHA7, TLN1, IL6ST, DEK, HACD3, CD81, RPS14, ITGB1, HADHA, CTSD, EIF5AL1, ZNF281, PROCR, RTN4, ANP32B, KDELR1, AGO2, HNRNPR,
CREBBP, NIN, YME1L1, POLK, YWHAB, RNF213, SLC19A1, NAMPT, DKK1, SPPL3, RRP1B, PPP1R12A, EXOC6B, PPP1R9A, BSG, PRR11, SELENOI, MPZL1, ILF3, NCAPD2, CEP290, TNFRSF10A, TUBB, CLDN2, TKT,
EIF3H, DAD1, CLPTM1, ESF1, VIM, PLEC, MIPOL1, CCT5, KIF18A, NSD3, AAK1, ACLY, RPAP2, HSPB1, RPL29, EPB41, EIF2S2, H4C3, HSPH1, RBBP7, ROCK2, EMC10, PLEKHB2, HUWE1, ABHD2,
UCHL1, BUD23, ELOB, RBM3, PPP2R1A, ZBTB4, NASP, LMAN2, E2F3, NUCKS1, RDH11, PTMA, CD63, RPS11, LNPEP, AKAP12, EPHX1, NEDD4L, NUDCD1, SFT2D2, GCLM, PAPSS2, TXNRD1, TUBA1B, PIR,
KATNBL1, CTNNA1, ABCF1, FGG, ZBTB35, TBK1, CCNI, RPL28, CAMSAP2, CCT3, PCDH9, SETX, FAR1, ASH1L, ADI1, PRPF40A, ABTB3, ELOVL6, PFN1, ANXA1, COASY, HACD2, HELLS, GPRIN3, MAP3K2,
LY6E, SIGMAR1, RPS27A, UBA2, P4HB, PDS5A, BCAP29, RPL10A, TAF1, EIF3B, RTN3, QKI, RPS21, SYNGR2, RPS7, SRP72, ARHGAP42, SLC3A2, IGFBP2, CDK13, RPS27, CCT2, DNAAF5, CDC42BPB, TSKU,
DGKG, ACOX1, TACC1, PTGES3, EXO1, UBA52, SLC31A1, ASXL1, HSPA4, MEGF9, ACBD5, CLASP2, FTSJ3, PPP4R3B, MCM4, RPL37, GDI2, ERC1, TALDO1, COPB1, PRG2, PHC3, NUP205, UTP20, ZC3H8,
FAM135A, EML4, PLD3, NEO1, ATP5F1A, KIF13B, RPL5, ZFR, RPS29, DHRS7, BLTP3A, GTF3C1, ATP5MC2, JUP, HIF1AN, PPP6R3, KIAA0232, ANKIB1, WDPCP, DMXL2, SMC6, PXMP2, TCF12, PDS5B, TMTC3,
OSBPL3, MYCBP2, ZNF146, XRCC2, ZFHX3, RNF103-CHMP3, MON1B, CENPB, DSCAM, ACOD1, ANKRD27, ACTG1, RPS6KA5, ARHGAP24, CCT7, RPL37A, ADAM17, UQCRC1, SNRNP200, METTL8, CANT1, HNF1A, TPM4, HIF1A, EIF3D,
SYAP1, SEC62, FYCO1, TRIM28, HAUS6, MRPS27, ARHGAP10, SAMD8, KIF1C, RHBDD3, SLC6A6, ZNHIT1, EZR, ATL3, SMAP1, SCLT1, MYL12A, RUVBL2, WSB1, GCFC2, VPS51, RSU1, PTPN11, SAFB, ELOVL5,
SSB, DHX37, PMS1, CHD4, LAMC1, NPPC, PTPRG, COX8A, G3BP1, MED27, ETF1, TSC22D1, ANP32E, SH3RF1, FAM234A, BRI3BP, CELSR1, MRPS18B, TNFAIP1, FGL1, TMEM33, SPG7, TMEM64, TM4SF20, STRBP,
SF3B2, NHLRC2, SREBF1, ANKRD16, ATG9A, GNPTAB, RPS6KA3, FLII, SLC25A3, RPSA, ELK4, TFAM, B3GALNT2, PPP6R1, OPA3, CPSF2, TRAPPC3, SNF8, EPC1, PRKX, PEAK1, RNASE12, NCAPG, SMG6, CADM2,
TMEM65, USP12, TACR1, RPL4, CLN6, GDE1, PRC1, TMEM97, UQCRQ, TTC17, FGD4, ACOT7, PCM1, FAM174C, MYBL2, AGMO, TOP1, FGFR1, CHD3, CLIP1, PBX3, TARS1, GPR107, HP1BP3, ZNF24,
MAPKAPK5, FXN, ID3, NUMB, TRIM44, PIBF1, RARS2, TASOR2, CREG1, ITPRIPL2, CEP120, MARCHF7, LATS1, GNA12, CDK4, UBP1, ARPC1B, NHP2, ECE1, IDH3A, YWHAE, PTK2B, ZC3H13, TGFBRAP1, TNFRSF10D,
DNTTIP2, NDUFA1, TM4SF18, BLTP2, ARL4C, ATP2A2, HEATR1, MBD4, IMMT, DDRGK1, MIS18BP1, RNPEPL1, DDX41, ATP1B1, ARF3, TBC1D14, SMARCC2, CMSS1, RBBP6, EIF2S1, RPS25, MGA, ZNF260, MTCL2, NT5C3A,
UBA1, ESD, RAB3B, YBX3, GOLGA2, JAK2, H3-3B, SBNO1, AUP1, RABL6, SACS, SGO2, RRM1, MAVS, BCAT2, HIVEP1, STAMBP, SYNPO, SATB2, NIPSNAP1, C21orf58, KIF4A, GNA13, CNOT6, STXBP5

Decreased expression (500):
PDE4D, THSD4, CNTN1, ABCC3, PRKCA, SIPA1L3, MYO1E, NFAT5, PATJ, MED13L, RHPN2, CNTNAP3B, BCAS3, CRIM1, ASAP1, CAMK2D, CUEDC1, PDE4B, MAML3, NRG1, BICC1, NFIA, KANSL1, PTGR1, FAF1,
TBC1D8, USP34, CACNA1D, FGD6, APP, ZCCHC7, PDE8A, KYNU, ZBTB20, UBAP2, ACACA, GPRC5A, ANXA4, MPG, IGF2BP3, PSD3, ROBO1, RERE, UBE2H, CHD9, HIPK2, NFE2L2, PPP3CA, BAIAP2L1, SLC23A1,
RSF1, SYT1, PBX1, MUC5AC, CACNA2D1, TAF15, FBXL20, USP6NL, CCDC57, TACC2, RBM47, XIAP, SMAD3, SHLD1, DIP2B, SLC35F3, PTPRJ, WWTR1, RORA, STX8, OPHN1, LPGAT1, MCU, SVIL, EVA1C,
PSME4, DENND5B, PCDHB16, TMTC2, CRTC3, LRRFIP2, LRMDA, YWHAZ, RAP1B, TLK2, FHIT, NPEPPS, NCOA3, AHCYL2, SLC25A2, PIAS1, FOXP1, GFPT1, SH3D19, GMDS, MKLN1, GPHN, PCSK5, MAP4K3, NCOA2,
AOPEP, HDAC8, AKT3, QRICH1, ABCC2, CDR2, NCOR2, THOC2, SREBF2, SETD5, LMTK2, SETBP1, SSH2, ITSN2, COL4A5, NSRP1, GNAQ, LMBR1, SQSTM1, PRKCE, USP24, EFNA5, LPAR1, PDLIM1, AGAP1,
NCOR1, MYO1D, MTA3, PLPP1, CYB5B, ASCC3, UBR4, CSGALNACT1, PPP1R21, PCGF6, TANK, ARHGAP26, PLCE1, GPATCH8, NUFIP2, PNKP, UNK, CAMKMT, SUCLG2, RALGAPA1, DENND4A, TRAPPC9, ACBD3, DNAAF9, DOCK1,
CNKSR3, GPCPD1, SEPTIN6, LHFPL2, PER2, ABL1, MACROH2A1, HIP1, IMMP2L, MSH3, MPHOSPH9, PFKFB3, RPL18, PSMD5, SLC20A2, SLC25A16, RPLP1, PLS1, UTRN, RRBP1, C1RL, MBNL1, N4BP2L2, SND1, INVS,
DOCK5, INPP4B, HM13, LRBA, URI1, SCN9A, LTBP4, GCN1, NRIP1, TTC28, LTBP1, TFCP2, PIKFYVE, RHOT1, COP1, ZNF652, NUBPL, PPIA, HERC2, FLVCR1, LLGL2, PPM1B, ZDHHC17, HIPK3, ABCC1,
TTL, STK24, SEPTIN9, PDSS2, FRK, CRLF3, LRRK1, COPA, VEZT, ZNF609, NOVA1, TP53, VPS35L, TPCN1, MLPH, APTX, THRB, BTBD9, SCMH1, TM9SF3, HECTD4, CMIP, FOXJ3, CPLANE1, OLA1,
CD44, SRPK2, MYO9A, KANK1, PARD3, AARS1, RBM20, PIK3C2A, ANKRD44, TNFRSF10B, WWOX, CHORDC1, BIRC6, XRN1, ZNF566, VPS54, PDIA4, RHOBTB1, TOM1L2, WAC, KHDC4, PHKB, PLCH1, NINL, RBM39,
ACTN1, SHANK2, GCC2, LTAP1, SPNS1, PKN1, PLEKHA5, MAP3K14, SLC25A43, ATRN, ABCC4, EVI5, SLCO3A1, ACBD6, PIP4K2A, SLC39A11, ILKAP, NCOA6, CDKL5, BMPR1B, TFPI, ITPR2, RRAS2, SDCCAG8, VTI1A,
ITGA3, YWHAQ, SMURF1, PDAP1, TNPO1, ABL2, RBM41, PRPF38B, SNX9, ARHGAP12, FGA, AHNAK, AREG, ANKH, SNX29, NUP153, ELOF1, EXD3, SEC22C, RSRC1, MORF4L2, SEC24B, RBFOX3, PPM1G, PLAUR,
RASSF9, CDC42SE2, LUC7L, BEND7, RPS5, BAZ2A, PSMF1, ZKSCAN1, LAMB1, SLC33A1, ANKRD17, DEAF1, VRK2, RCOR3, TBC1D15, ZNF592, RABGAP1L, AIG1, SS18, HERC1, FBXL17, LARP4, VCAN, ABHD12, PLOD2,
BCAR3, RC3H2, HECTD1, XPR1, TBL1XR1, KAT6B, FBXO11, AKAP10, PPP3CC, PTK2, EXOC4, RALGPS2, EIF4G3, SPRED2, MDM2, METTL15, GART, NIPBL, C2orf42, DLGAP3, CNOT10, PPP1R12B, IQCB1, SH3PXD2A, RUFY2,
ANO6, SLA2, PPP2R2A, GOLIM4, CFLAR, ITGB4, RAI14, NBEA, THSD7A, RIN3, FLOT2, MYADM, ETFA, ZNF780B, PGAP1, HNRNPA2B1, CBR4, CTDSPL, ZNF704, ZNHIT6, FAM177A1, EXOC2, PALLD, FCHSD2, PON3,
ZNF292, PDCD6IP, NAE1, RAB14, FAM222B, CMTM4, EPS8, CLASP1, PHF21A, COX7A2, ZNF235, PMEPA1, SMARCAD1, FTO, PLEKHH2, EXT1, RPS18, RPS9, FN1, SH3KBP1, YES1, PHPT1, SEMA4B, MLLT10, EPN2,
CBFA2T2, OGG1, DUSP4, CTBP2, CAMK1D, OSTM1, NEDD4, PTPRM, CDKAL1, PLEKHM3, PPP2R3C, ACAD10, TRAM1, AP2A2, GOLPH3L, DGLUCY, RBM10, RIOK3, CNOT1, ASAP2, CPEB4, NCKAP5, ATP6V0A1, NDRG3, RPH3AL,
TMEM131, ITCH, CUL5, FBXW8, CCSER2, DNAJC7, KDM6A, LUC7L3, UGGT2, KIAA1549, MCM9, PCSK7, TMEM135, GCNT3, TMEM123, TPST1, LRRFIP1, AP2B1, RARS1, MARK3, FAT1, FILIP1, KRCC1, ATM, SNW1,
WDR20, RHEB, GRAMD1B, CLASRP, TET3, ARL15, PDE10A, SRSF4, DLGAP4, PRAG1, CDK8, TPD52L1, CKAP4, ELP4, C6orf89, TCP11L2, RNF217, FARP2, MAPK9, USO1, TBC1D23, ARHGAP5, NUP133, FAM107B, INSR,
GCNT2, SYNGAP1, YTHDF2, GLDC, MIA2, UVRAG, RPS23, SEC11A, PARVB, TMED10, ABI1, PDE7A, ELF3, NT5C2, ANO10, TOP6BL, INO80, SDAD1, DSTN, CFDP1, CALR, UNC13B, NRP1, ST3GAL1, NUCB1
